# CRCGN011_HEPG2_24H:K17

Organism: Homo sapiens
Source: Harmonizome dataset Carcinogenome Chemical Perturbation Carcinogenicity Signatures
Set type: small molecule perturbation
Association: gene-small molecule perturbation associations by differential expression of gene following small molecule perturbation
Measurement: gene expression by L1000 assay

isopropyl-n-(3-chloro?phenyl)carbamate 2.48 um perturbation at 24 h in HEPG2 (Carcinogenome)

Increased expression (35):
GPATCH8, LCN2, LAGE3, TREM1, STAP2, MYLK, MNAT1, MLLT11, CLPX, MAP7, TLR4, GNAI1, GPER1, ABHD6, SSBP2, SERPINE1, TPD52L2, SIRT3, NOSIP, KLK11, UBQLN2, GTF2H5, MACROD1, EPS8L2, HSD17B8,
MXRA7, PECR, TIPIN, S100A12, SULT2B1, CD151, GSTZ1, SLC11A2, TMEM80, DERL2

Decreased expression (26):
SLC25A13 CNDP2 PPP2R5E LDHD ABL1 HSD17B11 DNAJA3 OXA1L EIF5 GNAS TCFL5 GDF15 TLE1 CDC25B HMG20B PI4KA CCNB2 MVP TENT4A GNG3 STMN2 FAM13B GAP43 LGALS9C SLC8B1
HABP2
